Organism: Homo sapiens
Source: Harmonizome dataset Tahoe Therapeutics Tahoe 100M Perturbation Atlas
Set type: drug perturbation
Association: gene-drug perturbation associations by differential expression of gene following drug perturbation
Measurement: gene expression by RNA-seq

Increased expression (100):
- LMO7 (LIM domain 7)
- MTSS1 (MTSS I-BAR domain containing 1)
- PDE4D (phosphodiesterase 4D)
- KCNMA1 (potassium calcium-activated channel subfamily M alpha 1)
- SLC35F3 (solute carrier family 35 member F3)
- PDLIM5 (PDZ and LIM domain 5)
- NAV2 (neuron navigator 2)
- IL1RAPL1 (interleukin 1 receptor accessory protein like 1)
- PALM2AKAP2 (PALM2 and AKAP2 fusion)
- CD44 (CD44 molecule (IN blood group))
- RAI14 (retinoic acid induced 14)
- NFATC2 (nuclear factor of activated T cells 2)
- PLEC (plectin)
- MACF1 (microtubule actin crosslinking factor 1)
- PTK2 (protein tyrosine kinase 2)
- TRIO (trio Rho guanine nucleotide exchange factor)
- ST3GAL6 (ST3 beta-galactoside alpha-2,3-sialyltransferase 6)
- EFNA5 (ephrin A5)
- AKAP13 (A-kinase anchoring protein 13)
- MBNL2 (muscleblind like splicing regulator 2)
- GBE1 (1,4-alpha-glucan branching enzyme 1)
- DPYD (dihydropyrimidine dehydrogenase)
- HMGA2 (high mobility group AT-hook 2)
- RABGAP1L (RAB GTPase activating protein 1 like)
- ASPH (aspartate beta-hydroxylase)
- LAMC2 (laminin subunit gamma 2)
- ABI3BP (ABI family member 3 binding protein)
- BCAR3 (BCAR3 adaptor protein, NSP family member)
- HERC4 (HECT and RLD domain containing E3 ubiquitin protein ligase 4)
- FNIP1 (folliculin interacting protein 1)
- JMJD1C (jumonji domain containing 1C)
- HIVEP2 (HIVEP zinc finger 2)
- GRB10 (growth factor receptor bound protein 10)
- CDH11 (cadherin 11)
- HSPA8 (heat shock protein family A (Hsp70) member 8)
- ASAP1 (ArfGAP with SH3 domain, ankyrin repeat and PH domain 1)
- DST (dystonin)
- AOPEP (aminopeptidase O (putative))
- PLS3 (plastin 3)
- SULF2 (sulfatase 2)
- ANO6 (anoctamin 6)
- KLF5 (KLF transcription factor 5)
- CDK6 (cyclin dependent kinase 6)
- EXOC4 (exocyst complex component 4)
- FUT8 (fucosyltransferase 8)
- THSD4 (thrombospondin type 1 domain containing 4)
- EXT1 (exostosin glycosyltransferase 1)
- MYOF (myoferlin)
- ADAMTS16 (ADAM metallopeptidase with thrombospondin type 1 motif 16)
- HDAC9 (histone deacetylase 9)
- DOCK4 (dedicator of cytokinesis 4)
- INTS6 (integrator complex subunit 6)
- ABTB2 (ankyrin repeat and BTB domain containing 2)
- ZEB1 (zinc finger E-box binding homeobox 1)
- INPP4B (inositol polyphosphate-4-phosphatase type II B)
- BRIP1 (BRCA1 interacting DNA helicase 1)
- MAP4K4 (mitogen-activated protein kinase kinase kinase kinase 4)
- ANO1 (anoctamin 1)
- PODXL (podocalyxin like)
- RNF217 (ring finger protein 217)
- NRIP1 (nuclear receptor interacting protein 1)
- FRMD6 (FERM domain containing 6)
- SMAD3 (SMAD family member 3)
- PEAK1 (pseudopodium enriched atypical kinase 1)
- H1-0 (H1.0 linker histone)
- SDCCAG8 (SHH signaling and ciliogenesis regulator SDCCAG8)
- PSD3 (pleckstrin and Sec7 domain containing 3)
- MEF2A (myocyte enhancer factor 2A)
- HIVEP3 (HIVEP zinc finger 3)
- SIK3 (SIK family kinase 3)
- RASAL2 (RAS protein activator like 2)
- IMMP2L (inner mitochondrial membrane peptidase subunit 2)
- AMOTL1 (angiomotin like 1)
- RAD51B (RAD51 paralog B)
- BACE2 (beta-secretase 2)
- RALY (RALY heterogeneous nuclear ribonucleoprotein)
- MYH9 (myosin heavy chain 9)
- SLC5A3 (solute carrier family 5 member 3)
- HIVEP1 (HIVEP zinc finger 1)
- SOD2 (superoxide dismutase 2)
- AHNAK (AHNAK nucleoprotein)
- SOX5 (SRY-box transcription factor 5)
- CALB1 (calbindin 1)
- ANTXR2 (ANTXR cell adhesion molecule 2)
- BARX2 (BARX homeobox 2)
- SMYD3 (SET and MYND domain containing 3)
- LRP1B (LDL receptor related protein 1B)
- ASAP2 (ArfGAP with SH3 domain, ankyrin repeat and PH domain 2)
- BMAL2 (basic helix-loop-helix ARNT like 2)
- ZSWIM6 (zinc finger SWIM-type containing 6)
- GPR176 (G protein-coupled receptor 176)
- ESYT2 (extended synaptotagmin 2)
- SLK (STE20 like kinase)
- EIF4G3 (eukaryotic translation initiation factor 4 gamma 3)
- PARP4 (poly(ADP-ribose) polymerase family member 4)
- TBC1D8 (TBC1 domain family member 8)
- ARHGAP21 (Rho GTPase activating protein 21)
- CNTNAP3 (contactin associated protein family member 3)
- ITGB8 (integrin subunit beta 8)
- MTAP (methylthioadenosine phosphorylase)

Decreased expression (100):
- GAPDH (glyceraldehyde-3-phosphate dehydrogenase)
- NDRG1 (N-myc downstream regulated 1)
- PTMA (prothymosin alpha)
- TMSB10 (thymosin beta 10)
- FLNB (filamin B)
- HSP90B1 (heat shock protein 90 beta family member 1)
- B2M (beta-2-microglobulin)
- CLU (clusterin)
- ENO1 (enolase 1)
- MT2A (metallothionein 2A)
- KRT17 (keratin 17)
- GOLGA4 (golgin A4)
- TIMP3 (TIMP metallopeptidase inhibitor 3)
- RPLP1 (ribosomal protein lateral stalk subunit P1)
- HSPA5 (heat shock protein family A (Hsp70) member 5)
- RPS21 (ribosomal protein S21)
- STC1 (stanniocalcin 1)
- RPLP2 (ribosomal protein lateral stalk subunit P2)
- LMNA (lamin A/C)
- IFITM1 (interferon induced transmembrane protein 1)
- NAMPT (nicotinamide phosphoribosyltransferase)
- S100A6 (S100 calcium binding protein A6)
- RPS8 (ribosomal protein S8)
- S100A10 (S100 calcium binding protein A10)
- IFITM3 (interferon induced transmembrane protein 3)
- RPS6 (ribosomal protein S6)
- HLA-B (major histocompatibility complex, class I, B)
- RPS19 (ribosomal protein S19)
- GNAS (GNAS complex locus)
- RPS3 (ribosomal protein S3)
- RPL23 (ribosomal protein L23)
- RPS13 (ribosomal protein S13)
- POTEF (POTE ankyrin domain family member F)
- GPRC5A (G protein-coupled receptor class C group 5 member A)
- HM13 (histocompatibility minor 13)
- KTN1 (kinectin 1)
- UBC (ubiquitin C)
- S100A9 (S100 calcium binding protein A9)
- RPS27A (ribosomal protein S27a)
- RPS12 (ribosomal protein S12)
- SCD (stearoyl-CoA desaturase)
- ARL6IP1 (ARL6 interacting reticulophagy regulator 1)
- HSP90AB1 (heat shock protein 90 alpha family class B member 1)
- PPDPF (pancreatic progenitor cell differentiation and proliferation factor)
- TPT1 (tumor protein, translationally-controlled 1)
- RPL35A (ribosomal protein L35a)
- ITGA6 (integrin subunit alpha 6)
- RPL8 (ribosomal protein L8)
- SERINC3 (serine incorporator 3)
- YBX3 (Y-box binding protein 3)
- KRT6A (keratin 6A)
- FTL (ferritin light chain)
- RPS14 (ribosomal protein S14)
- CALR (calreticulin)
- PLAT (plasminogen activator, tissue type)
- PKM (pyruvate kinase M1/2)
- IGF2 (insulin like growth factor 2)
- EIF2S2 (eukaryotic translation initiation factor 2 subunit beta)
- ERC2 (ELKS/RAB6-interacting/CAST family member 2)
- RPL11 (ribosomal protein L11)
- SULF1 (sulfatase 1)
- WASF2 (WASP family member 2)
- PGK1 (phosphoglycerate kinase 1)
- DHRS3 (dehydrogenase/reductase 3)
- FOXO1 (forkhead box O1)
- ATP1B1 (ATPase Na+/K+ transporting subunit beta 1)
- RPL34 (ribosomal protein L34)
- S100A2 (S100 calcium binding protein A2)
- YBX1 (Y-box binding protein 1)
- TPM4 (tropomyosin 4)
- RTN4 (reticulon 4)
- LGALS1 (galectin 1)
- RPS25 (ribosomal protein S25)
- PDIA3 (protein disulfide isomerase family A member 3)
- APLP2 (amyloid beta precursor like protein 2)
- ID1 (inhibitor of DNA binding 1)
- COX4I1 (cytochrome c oxidase subunit 4I1)
- LDHA (lactate dehydrogenase A)
- BCL2L1 (BCL2 like 1)
- SF3B2 (splicing factor 3b subunit 2)
- RPS27 (ribosomal protein S27)
- RPL12 (ribosomal protein L12)
- YWHAB (tyrosine 3-monooxygenase/tryptophan 5-monooxygenase activation protein beta)
- CD99 (CD99 molecule (Xg blood group))
- NUCKS1 (nuclear casein kinase and cyclin dependent kinase substrate 1)
- IGFBP4 (insulin like growth factor binding protein 4)
- RBM39 (RNA binding motif protein 39)
- PNISR (PNN interacting serine and arginine rich protein)
- ALDH3A1 (aldehyde dehydrogenase 3 family member A1)
- S100A11 (S100 calcium binding protein A11)
- P4HB (prolyl 4-hydroxylase subunit beta)
- RPL37A (ribosomal protein L37a)
- SH3BGRL3 (SH3 domain binding glutamate rich protein like 3)
- HLA-A (major histocompatibility complex, class I, A)
- ERO1A (endoplasmic reticulum oxidoreductase 1 alpha)
- TAX1BP1 (Tax1 binding protein 1)
- RPL36 (ribosomal protein L36)
- IFI27 (interferon alpha inducible protein 27)
- CNRIP1 (cannabinoid receptor interacting protein 1)
- PFN1 (profilin 1)

Gene list: Tucatinib_Hs 766T
Tucatinib perturbation in Hs 766T cell line (Tahoe Therapeutics)
